BRD-K37687095_AZD-8330_HCC515_24_h_3.33_um
Homo sapiens, Harmonizome dataset LINCS L1000 CMAP Signatures of Differentially Expressed Genes for Small Molecules

Set type: small molecule perturbation
Association: gene-small molecule associations by differential expression of gene following small molecule perturbation
Measurement: gene expression by L1000 assay

Increased expression (141):
- NDRG1 (N-myc downstream regulated 1)
- DEFB1 (defensin beta 1)
- HERPUD1 (homocysteine inducible ER protein with ubiquitin like domain 1)
- BTG1 (BTG anti-proliferation factor 1)
- CDH1 (cadherin 1)
- ANXA4 (annexin A4)
- S100A8 (S100 calcium binding protein A8)
- PDGFC (platelet derived growth factor C)
- FDFT1 (farnesyl-diphosphate farnesyltransferase 1)
- KRT5 (keratin 5)
- PLCB1 (phospholipase C beta 1)
- CALCOCO1 (calcium binding and coiled-coil domain 1)
- H1-2 (H1.2 linker histone, cluster member)
- NEU1 (neuraminidase 1)
- UCP2 (uncoupling protein 2)
- MME (membrane metalloendopeptidase)
- SEL1L3 (SEL1L family member 3)
- S100A9 (S100 calcium binding protein A9)
- LCN2 (lipocalin 2)
- JUP (junction plakoglobin)
- PERP (p53 apoptosis effector related to PMP22)
- TRIM29 (tripartite motif containing 29)
- CD99 (CD99 molecule (Xg blood group))
- KRT23 (keratin 23)
- SYNE2 (spectrin repeat containing nuclear envelope protein 2)
- HMGCS1 (3-hydroxy-3-methylglutaryl-CoA synthase 1)
- RAB9A (RAB9A, member RAS oncogene family)
- PRSS23 (serine protease 23)
- PDCD4 (programmed cell death 4)
- SOX4 (SRY-box transcription factor 4)
- CCNG2 (cyclin G2)
- PPL (periplakin)
- CCN3 (cellular communication network factor 3)
- VTCN1 (V-set domain containing T cell activation inhibitor 1)
- SCPEP1 (serine carboxypeptidase 1)
- LAMP2 (lysosome associated membrane protein 2)
- HMGCR (3-hydroxy-3-methylglutaryl-CoA reductase)
- TACSTD2 (tumor associated calcium signal transducer 2)
- IDI1 (isopentenyl-diphosphate delta isomerase 1)
- MTSS1 (MTSS I-BAR domain containing 1)
- DNAJB2 (DnaJ heat shock protein family (Hsp40) member B2)
- SCARB1 (scavenger receptor class B member 1)
- SPINK1 (serine peptidase inhibitor Kazal type 1)
- FGA (fibrinogen alpha chain)
- H2AC6 (H2A clustered histone 6)
- SH3YL1 (SH3 and SYLF domain containing 1)
- SPINT1 (serine peptidase inhibitor, Kunitz type 1)
- NEBL (nebulette)
- BLNK (B cell linker)
- GLUL (glutamate-ammonia ligase)
- MUC1 (mucin 1, cell surface associated)
- SMPDL3A (sphingomyelin phosphodiesterase acid like 3A)
- CLU (clusterin)
- CYP4B1 (cytochrome P450 family 4 subfamily B member 1)
- NOTCH1 (notch receptor 1)
- PDZK1 (PDZ domain containing 1)
- FXYD3 (FXYD domain containing ion transport regulator 3)
- CLIC3 (CLIC family member 3)
- C1RL (complement C1r subcomponent like)
- ARL6IP5 (ARF like GTPase 6 interacting protein 5)
- TJP2 (tight junction protein 2)
- MAOA (monoamine oxidase A)
- VDAC1 (voltage dependent anion channel 1)
- GSTM3 (glutathione S-transferase mu 3)
- SELENOP (selenoprotein P)
- DNAJB9 (DnaJ heat shock protein family (Hsp40) member B9)
- KRT19 (keratin 19)
- GPNMB (glycoprotein nmb)
- CRYAB (crystallin alpha B)
- SPON2 (spondin 2)
- CES1 (carboxylesterase 1)
- NUPR1 (nuclear protein 1, transcriptional regulator)
- PLIN2 (perilipin 2)
- TTC39A (tetratricopeptide repeat domain 39A)
- HSPB1 (heat shock protein family B (small) member 1)
- IGBP1 (immunoglobulin binding protein 1)
- KCNJ16 (potassium inwardly rectifying channel subfamily J member 16)
- 1060P11.3
- ARMCX3 (armadillo repeat containing X-linked 3)
- AKR1C2 (aldo-keto reductase family 1 member C2)
- EFNA1 (ephrin A1)
- ALDOC (aldolase, fructose-bisphosphate C)
- BEX1 (brain expressed X-linked 1)
- CYB5A (cytochrome b5 type A)
- RNASE4 (ribonuclease A family member 4)
- ZNF91 (zinc finger protein 91)
- SLC15A2 (solute carrier family 15 member 2)
- EAPP (E2F associated phosphoprotein)
- TSC22D3 (TSC22 domain family member 3)
- SLC1A1 (solute carrier family 1 member 1)
- ADM (adrenomedullin)
- FGB (fibrinogen beta chain)
- HSD17B7 (hydroxysteroid 17-beta dehydrogenase 7)
- YPEL5 (yippee like 5)
- MVP (major vault protein)
- H2BC5 (H2B clustered histone 5)
- FOSL2 (FOS like 2, AP-1 transcription factor subunit)
- HSD17B4 (hydroxysteroid 17-beta dehydrogenase 4)
- GM2A (ganglioside GM2 activator)
- SERPINB2 (serpin family B member 2)
- HSPB8 (heat shock protein family B (small) member 8)
- ATP2B4 (ATPase plasma membrane Ca2+ transporting 4)
- ABCA1 (ATP binding cassette subfamily A member 1)
- HMOX1 (heme oxygenase 1)
- WFS1 (wolframin ER transmembrane glycoprotein)
- FGG (fibrinogen gamma chain)
- MSMO1 (methylsterol monooxygenase 1)
- CAPN1 (calpain 1)
- NFIL3 (nuclear factor, interleukin 3 regulated)
- DHCR24 (24-dehydrocholesterol reductase)
- PDZK1IP1 (PDZK1 interacting protein 1)
- PIK3R3 (phosphoinositide-3-kinase regulatory subunit 3)
- GADD45B (growth arrest and DNA damage inducible beta)
- S100A7 (S100 calcium binding protein A7)
- TSPAN31 (tetraspanin 31)
- F13A1 (coagulation factor XIII A chain)
- BNIP3L (BCL2 interacting protein 3 like)
- DNAJC15 (DnaJ heat shock protein family (Hsp40) member C15)
- BAMBI (BMP and activin membrane bound inhibitor)
- AKR1C1 (aldo-keto reductase family 1 member C1)
- KLHL24 (kelch like family member 24)
- AUH (AU RNA binding methylglutaconyl-CoA hydratase)
- FTH1 (ferritin heavy chain 1)
- PRUNE2 (prune homolog 2 with BCH domain)
- SCD (stearoyl-CoA desaturase)
- SCNN1A (sodium channel epithelial 1 subunit alpha)
- DSTN (destrin, actin depolymerizing factor)
- SERPINA1 (serpin family A member 1)
- GSN (gelsolin)
- IDH1 (isocitrate dehydrogenase (NADP(+)) 1)
- EPHX1 (epoxide hydrolase 1)
- DAB2 (DAB adaptor protein 2)
- CAT (catalase)
- TM7SF2 (transmembrane 7 superfamily member 2)
- QPRT (quinolinate phosphoribosyltransferase)
- SC5D (sterol-C5-desaturase)
- CFB (complement factor B)
- DDX17 (DEAD-box helicase 17)
- DBI (diazepam binding inhibitor, acyl-CoA binding protein)
- ATP6V0D1 (ATPase H+ transporting V0 subunit d1)
- ERMP1 (endoplasmic reticulum metallopeptidase 1)

Decreased expression (141):
TRIP13, PCLAF, DUSP4, IFRD2, CENPF, DNMT1, CDC6, GINS2, APOBEC3B, GBP1, MCM10, CHST2, RRM1, TOP2A, RFC4, IER3, NT5E, CDC45, HELLS, CCNA2, DUT, MCM6, ETV1, RFC2, STX1A,
PBK, ZWINT, FEN1, ATAD2, FANCI, CDT1, DHFR, EZH2, SPRY2, DLGAP5, KIF15, PDE4B, CEP55, RANBP1, MCM3, SLC39A8, WARS1, SRM, RFC5, SLC25A15, NEK2, CCL8, MSH2, CENPU, DTL,
USP1, PLK1, VRK1, TTK, AURKA, CKS1B, MYBL2, MCM4, CAST, KIF14, SLC7A1, CDK1, RRM2, NEIL3, MCM7, CENPE, LIG1, BIRC5, MAD2L1, KIF11, PCNA, DNAJC9, SPC25, DBF4, DSCC1,
CDC20, NCAPH, CSRP1, PLK4, BUB1, SPRY4, TIMELESS, AGPAT5, NDC80, POLE2, CDC7, TFDP1, TSEN2, TIPIN, MCM5, CXCL9, GALE, BUB1B, UCHL5, CTNNAL1, SUV39H1, PRIM1, DUSP6, PAICS, ETV5,
EIF4EBP1, UPP1, RAD51, NOLC1, CCL2, SPON1, KIF20A, HJURP, MTHFD2, MTHFD1, RAD51AP1, NCAPG2, ANP32E, ASPM, MYC, YKT6, MCM2, ALDH1A2, C7, CDCA4, RFC3, FJX1, KIF18B, DLK1, PLAT,
UNG, NUP107, CCND1, ASF1B, CDC25A, SHCBP1, SEH1L, NCAPG, EXO1, GTSE1, FGFR3, HMGB2, FOXM1, TYMS, GINS1, PSRC1
